Gene list: Lead (II) Acetate-200 mg/kg in Saline-Rat-Kidney-1d
Species: Rattus norvegicus
Database: Enrichr library DrugMatrix
Set type: genes differentially expressed in rat or human cells and tissues after a compound
Resource: https://ntp.niehs.nih.gov/drugmatrix/

Up-regulated or higher (353):
Aadat, Acaa2, Acsl4, Auh, Akap4, Akr1b15, Akr7a3, Akt2, Aldh6a1, Amfr, Ankrd13c, Anxa1, Apoa1, Apoo, Arf4, Arl6, Arl6ip5, As3mt, Aspa, Atg12, Atp5f1a, Atp5f1c, Atp5mc1, Atp5mf, Atp6v0b,
Atp6v0e2, Atp6v1f, B3GNT1, Bach1, Bckdhb, Bcl7c, Bdh2, Bkgd, Bmi1, Bpnt1, Btf3l4, Bzw1, C1h11orf58, C5h1orf210, Calm2, Ccl2, Ccn2, Cct2, Cdc50a, Cdk1, Chchd3, Chpt1, Churc1, Ciao2a, Ciao2b,
Cib1, Clpx, Clta, Cmbl, Cmpk1, Col4a5, Cope, Coq3, Cox14, Cox7b, Cpeb4, Crb3, Cryab, Cstb, Ctsh, Cxcl12, Cyb5b, Cycs, Cyp51, Dao, Ddit4l, Decr1, Defb1, Depp1, Dnaja2,
Dram2, Dstn, Dusp11, Dusp7, Eif2s2, Eif3h, Eif4a1, Eif4e, Emc2, Ephx1, Erap1, Erlin1, Esd, Etfb, Etnk1, Ewsr1, Fam174a, Farsb, Fbxo22, Fmc1, Fth1, G0s2, G3bp2, G6pd, Gabarap,
Gal, Gatm, Gbe1, Gchfr, Gclc, Gclm, Gdi2, Get4, Glrx3, Gnpnat1, Gpc4, Grpel1, Gsta3, Gstp1, Hadh, Hadhb, Hao2, Hdac6, Hdip1, HIAT1, Hibadh, Hif1a, Higd2a, Hmgb1, Hnrnpk,
Hnrnpm, Hsd17b10, Hspa5, Hspa8, Hspe1, Hypk, Ibsp, Id2, Ifrd1, Irf2bpl, Irf7, Itm2c, Itprid2, Ivd, Kcna2, Kdelr2, Krcc1, Kti12, L3hypdh, Lactb2, Lamtor2, Ldaf1, Ldhal1, Llph-ps1, LOC100910973,
LOC302085, LOC685548, LOC690109, Lrrc42, Ltap1, Luc7l2, Lypla1, Lyz2, Mag, Maged2, Mal2, Mat2b, Mcrip2, Mdh2, Med21, Memo1, Mfge8, Mgp, Mif, Mrpl15, Mrpl18, Mrpl41, Mrpl53, Mrps25, Mrps28,
Mrps30, Mrps33, Mrps7, Nae1, Ncbp1, Ndfip1, Ndrg1, Ndufa3, Ndufb10, Ndufb11, Ndufb7, Ndufb8, Ndufs2, Ndufs6, Ndufv2, Nfe2l2, Ninj1, Nipsnap1, Nit2, Nme2, Nop10, Npc2, Nqo1, Nrep, Nt5e,
Pabir1, Pacc1, Park7, Pcbp1, Pdcd2, Pdcd6ip, Pef1, Pfdn5, Pip4k2c, Pkd2, Pkib, Pld2, Pnpt1, Pnrc1, Popdc2, Ppa1, Ppp1ca, Ppp1cb, Ppp1r36, Prdx1, Prelid1, Prpsap2, Psma2, Psma3l, Psma5,
Psma6, Psmb10, Psmb4, Psme1, Psme2, Ptcd3, Pts, Rab11a, Rab11fip3, Ran, Rbbp7, Rbis, Rbm3, Rbp1, Rdh14, Retreg1, Rfk, RGD1565157, Rhoc, Rida, Rin2, Rmdn1, Rpl13a, Rpl23, Rpl29,
Rpl32, Rpl35a, Rpl39, Rpl6, Rps10, Rps11, Rps17, Rps20, Rps3a, Rps5, Rps7-ps20, Rps8, Rpsa, S100a4, Sap18, Sar1b, Sctr, Sdcbp, Sdhd, Selenof, Selenoh, Selenow, Septin2, Serp1, Sert1,
Skic8, Slc25a25, Slc25a4, Slc30a9, Slco1a8, Smad5, Smim26, Smndc1, Snrnp27, Snrpb, Snx2, Sod1, Sod2, Son, Sorbs1, Sostdc1, Spcs3, Spp1, Spp2, Ssb, Stmn1, Sub1, Sult1c2a, Tagln2, Tarbp2,
Tbca, Tbce, Tceal8, Tceal9, Tfam, Tfrc, Tgoln2, Timm10, Timm21, Timm23, Tm9sf2, Tmed2, Tmed7, Tmem128, Tmem205, Tmem208, Tmem222, Tmem223, Tmem252, Tomm20, Tprkb, Tpt1, Trpm7, Tsc22d1, Tsc22d3,
Tsku, Tuba1b, Txn1, Txndc12, Txnip, Uba2, Uba3, Ubl3, Ugp2, UGT1A6, Ugt2b15, Ugt2b7, Umod, Uqcc2, Uqcrh, Usp33, Vamp2, Vegfa, Vps29, Washc3, Wls, Xpo1, Ythdf3, Ywhae, Zc3h15-ps3,
Zfand6, Zfp638, Zfp746

Down-regulated or lower (247):
Abcc4 Abhd14b Acadvl Acox1 Acss2 Acta2 Acy1 Acyp1 Adam15 Adora3 Agpat1 Agxt2 Ahcy Aif1 Ak3 Akr1a1 Alad Anapc5 Anpep Ap2m1 Apoe Arl2bp Aspg Atp1b3 Atp2b1
Atp5f1d Atp5mc2 Atp5mc3 Atp5po Atp6ap2 Atp6v1c1 Atrnl1 Banf1 Bckdk Bcr Bex3 Brd2 Brk1 Bsg Btbd2 C13h1orf115 C18h18orf32 Calb1 Camk2n1 Canx Cbs Cbx6 Ccdc47 Cd63 Cd74
Cdc42 Cdhr5 Ces1c Cisd1 Cisd3 Cndp1 Cnpy3 Coa5 Copa Copb2 Copg1 Cops6 Copz1 Cox19 Csde1 Ctbp1 Ctdsp1 Cubn Cuta Cux1-ps1 Cxxc5 Cyp2e1 Ddc Ddx6 Degs1
Dgkg Dio1 Dnpep Dpp4 Dpp7 Dusp3 Eci3 Eef2 Efr3a Eif4g2 Entpd4 Epcam Eps8 Espn Ethe1 Fam20c Fbxw11 Fbxw5 Fhl1 Fmo1 Gda Ggh Gipc1 Glb1 Glod5
Gpx3 Grhpr Gsta2 Gstt3 Haao Hbs1l HIST1H4B Hmga2 Hmgn1 Hrg Iah1 Idh3g Igfbp5 Inhbe Ip6k1 Khk Lamp1 Larp4b Ldha Ldhb Lhpp Lrp2 Lrpap1 Ltbp4 Macrod1
Mbd3 Med1 Med25 Mesd Mgst1 Micos10 Mpnd Mpp1 Mpst Mrfap1 Mrps12 Mrps16 Msrb1 Myh9 Nat8f3 Ndufaf8 Ndufs7 Nedd4 Nherf1 Nit1 Nlgn2 Nr2f2 Numb Odc1 Osgin1
Oxa1l Pacsin2 Pah Palm2akap2 Paxx Pccb Pck1 Pecr Perp Pgam1 Pgk1 Pitpnb Pkig Plpp3 Pnpla2 Ppp1cc Ppp3ca Prlr Prodh2 Prph Prss8 Psma4 Psmc1 Psmg1 PTHR1
Pttg1ip Pyroxd2 Rab17 Rack1 Rbm8a Rbpms2 Ren Rere Retsat RGD1561181 RGD1564906 Rhcg Rhot1 Rnf10 Rnf5 Rpl10 Rpl12 Rps15 Rps6 RT1-Da Rtl8a Samm50 Scnm1 Sdhb Selenbp1
Selenop Serping1 Sertad1 Sf3b2 Sft2d2 Sgta Shank3 Slc19a1 Slc22a12 Slc22a18 Slc22a2 Slc25a10 Slc25a3 Slc37a4 Slc3a1 Slc4a4 Slc7a7 Smagp Smpd1 Sparc Spats2 Sptbn1 Srsf5 Dst Taldo1
Tcea3 Tcp1 Tff3 Tle5 Tln1 Tmem176a Tns1 Tollip Tor1aip1 Tprg1l Trim28 Tsen34 Tst Tubb4b Upb1 Vim Wbp2 Wdfy1 Xpo7 Xylb Zbtb7a Znrf1
